GSE248858 6 V 3 TCPOBOP MOUSE
Mus musculus, Enrichr library RummaGEO DrugPerturbations 2025

Study: GSE248858
Set type: genes differentially expressed after treatment with a drug or compound
Resource: https://rummageo.com/

Up-regulated or higher (1355):
Myo5b, Wnt5b, Mfsd1, Tff1, Arhgdia, Slc43a3, Tspan13, Nipal1, Ints11, Aamdc, Pros1, Lzic, Pdk2, Wasf2, Fam111a, Tmem86a, Igfbp3, Timp2, Cyld, Tbc1d9b, FCGR1A, Bdh1, Ddt, Robo4, Slc38a10,
Tfpi, Chst15, Tmtc4, Klhl33, Rgs2, Mrpl41, Cfap52, Fmnl2, Ifngr1, Lama4, Arhgef7, Gtf3c4, Katna1, Spi1, Ctnna1, Fzd8, U2af1l4, Vsir, Kdm1b, Siva1, P2ry6, Lims2, Tmem132e, Amigo2, Coq4,
Prkacb, Clcf1, Tceanc2, Depdc1a, Narf, Steap4, Akr1d1, Pcyt1b, Fggy, Ect2, Wbp2, Agpat5, Zfyve9, Mcm2, Pimreg, Ro60, Tefm, Epsti1, Sirpa, Lfng, Slc43a2, Ppid, Mapk3, Gask1b, Rad51ap1,
Cd180, Antxr2, Tm7sf3, Keap1, Glrx3, Efcab3, Zfp687, Apoa4, Atf6, Ilf2, Trim47, Rin3, Gm2a, Aco1, Ptch2, Hspa4l, Cdin1, Sh3glb1, Aph1a, Lhx6, Pex39, Afmid, Tmc6, Slamf8, Dkkl1,
Dctpp1, Dnajc30, Tgfbr3, Sptan1, Snx5, Srsf5, Cyb5a, Col15a1, Setd4, Prrc1, Mfsd11, Pank1, Raly, Vcam1, Fkbp9, Csf1r, Susd6, Xirp1, Slc15a4, Psme2, Mmp19, Prr11, Slc16a9, Zdhhc7, Suv39h1,
Aqp11, Anxa6, Tmem140, Msrb3, Col14a1, Dipk2b, Tpm1, Nherf1, Irf7, Mycbp2, Adam15, Bloc1s1, Gngt2, Fam53b, Cers6, Clasp2, Gca, Niban1, Tm7sf2, Plekho2, Pgap2, Atp2b2, Chaf1b, Hexb, Ginm1,
Niban2, Gpihbp1, Pin1, Atg4d, Rab31, Pcolce, Manea, Ehhadh, Catsperd, Lpcat1, Acvr1, Sptbn2, Lpcat2, Tc2n, Slc6a5, Chst12, Qtman, Cd53, Btnl9, Plekhh1, Rnf24, Tmem62, Tubgcp2, Cbx3, Arhgdib,
Pkp1, Tnfrsf21, Rad23a, Ndufa5, Slc26a1, Col3a1, Bcl11b, Ctss, Slc40a1, Tmco6, Dntt, Nuf2, Kdm6a, P2rx4, Myct1, Tnfrsf1a, Serpinh1, Hmgcr, Slc45a4, Got1, Prss23, Itm2c, Lepr, Stap2, Anxa2,
Chst14, Zfpm2, Vps26c, Rhog, Mrpl27, Cnnm2, Osbpl2, Elovl1, Cep70, Il27ra, Myo18a, Nkiras2, Etfb, Slc25a37, Dpf3, Ptprc, Mrps5, Cdkn1c, Diaph3, Arl4c, Cmpk2, Kif20a, Capg, Prpf8, Tnfaip3,
Endod1, Smco4, Blm, Thrsp, Twf2, Syngr2, Man2b1, Cpxm1, Ap1b1, Cerk, Furin, Prf1, C1qa, Heg1, Marcksl1, Ednrb, Rabif, Maged2, A1cf, Spc24, Srbd1, Ikzf1, Ormdl3, Clic1, Fzd10,
Timm8a1, Pls1, Scimp, Mef2c, Itgb2, P2ry4, Trim14, Fbln5, Esr1, F8, Trim24, Bnip3, Nfkb2, Tmem120a, Fscn1, Laptm4b, Smpd2, Npdc1, Dnttip2, Nono, Sult1a1, Exosc8, Akap11, Sesn3, Colgalt2,
Flna, Ptpro, Tbc1d7, Ppp1r9b, Setd2, Il2rg, Josd1, Fhl2, Naaa, Pdlim5, Dusp19, Lratd2, Tns3, Natd1, Ttyh3, Melk, Hsd17b14, Fyb1, Tnfrsf11b, Esyt2, Msr1, Abhd15, Mospd2, Atp5f1e, S100a10,
Thsd1, Pik3ap1, Trappc12, Tnfaip1, Slc34a2, Gdf15, Tlr4, Ube2v1, Zc2hc1a, Ltbr, Sybu, Golt1a, Tfcp2l1, Pklr, Frk, Tlr9, Fbxw11, Ppp4r1, Zeb2, Src, B4galt4, Lamc1, Eng, Parpbp, Rap1gap,
Tln1, Bmpr2, Sgpl1, Dcaf11, Sod1, Snrnp200, Dll1, Ttc36, Dbp, Snx12, Rusc1, Itgax, Hacd1, Sema4d, Tor1a, Dock8, Atp1a4, Grb2, Tuba8, Atp5if1, Pgap6, Rnase12, Upp2, Jcad, Zup1,
Cd68, Cmklr1, Slc16a3, 2900026A02Rik, Rsph4a, Lpgat1, Cyfip1, Pdzk1, Washc3, Snap23, Myo1d, Atp5me, Elf1, Rab5b, Pla2g4f, Pea15a, Adamdec1, Ascl1, Zwint, Psen1, Trpv2, Ccbe1, Dop1b, Nedd9, Pxdn,
Eepd1, Synpo, Nhlrc3, Laptm5, Dhrs7, Adrb1, Fam20b, Il6st, Icam2, Setx, Plaur, Cps1, Adrb2, Cenpf, Clec14a, Map2k3, Fndc5, Pygo1, Mfn2, Soat1, Mxra8, Dclk3, Mat1a, Itga1, Pkm,
Cgnl1, Vasp, Pusl1, Cd86, Fbxl5, Chmp4c, Plekhf2, Pik3cg, Ttc21b, Sigirr, Pigh, Slco3a1, Galk2, Glod4, Tgfbr2, Slc6a9, Crip2, Pgbd1, Pigg, Igfbp7, Mecom, Endog, Copg2, Cap1, Prss8, Tnfrsf13b,
Cpt1a, Pigbos1, Abcd1, Acbd6, Ctbs, Emid1, Sec24a, Lgals3bp, Tmem26, P2ry12, Rhbdd2, Cd36, Pcna, Fcrlb, Fez2, Lims1, Entpd1, Tmpo, Wdr1, Zgpat, Shpk, Pde3b, Sptbn1, Chst2, Ntan1,
Trp53inp1, Vdac1, Ostf1, Prelp, Stbd1, Pla2g12a, Zdhhc21, Lratd1, Kif3a, Nebl, Wdfy4, Fyb2, Atr, Adgre1, Ltbp4, IFI27L2, Ywhah, Gla, Bak1, Cpd, Rfk, Ggt6, Prune1, Ace, Tpcn1,
E2f2, Gp9, Snai3, Mki67, Adam23, Wif1, Slc37a1, Col1a2, Nrg1, Cops3, Atf3, Cd300lb, Arg2, Nceh1, Spryd3, Pdxdc1, Smpdl3a, Tapt1, St3gal1, AU040320, As3mt, Yif1a, Bahd1, Galnt15, Kctd12,
Il7, Pgd, Tmem204, Nfe2l1, Angptl7, Slc8a1, Lcp2, Marcks, Nol11, Parp9, Tlr7, Angpt2, Aldh9a1, Pitrm1, Fmo2, Timp3, Nup205, Klf13, Il34, Anpep, Sardh, Chic1, Gpr107, Ptges, Hao2,
Sem1, Tlr6, Procr, Il1rn, Slc9a9, Myadm, Tm6sf1, Ccr7, Dab2ip, Drosha, Mrpl11, Prex1, Ccdc120, Itpripl2, Fmnl1, Ivns1abp, Vsig4, C1qtnf1, Cmtm7, Gprc5c, Cd14, Icam1, Ttc39b, Arhgap25, Phlpp1,
Col4a2, Oit3, Sall1, Akip1, Sh3yl1, Itpr1, Myo1c, Pex7, Relt, Ptpn6, Tmtc2, Casp3, Prps1, Xpc, Slf2, Snrpn, Lcn2, Jazf1, Ckap2l, Adora2b, Reps2, Ahr, Plxnd1, Sorcs3, Pik3c2a,
Rrm2, Sptlc2, Rnf19b, Tcn2, Znhit1, Spg21, Ets1, Gng12, Acss3, Morc3, Eif4g1, Sypl1, Cdc20, Hmgn2, Il1rapl1, Tmem256, Evc2, Rbm45, Tapbp, Selenon, Ehd3, Taf1d, Folr2, Hrk, Rpusd1,
Blnk, Mtnr1b, Ctnnd1, Tmsb4x, Rex1bd, Fbxo34, Bmp10, Tmem53, Sbk1, Slc37a3, Peak1, Irs1, Por, Bmper, Tenm3, Dse, Atp6v1b2, Sugt1, Top2a, Sri, Stard6, Ptprm, Dgcr2, Insig1, Pgpep1,
Megf9, Ccdc85c, Asrgl1, Cnmd, Cd244a, Mccc1, Tyrobp, Sp1, Mfge8, Cdk4, Sla, Clta, Pdzrn3, Golga7, Txnrd2, Lect2, Col6a5, Umps, Anapc11, Podxl, Itpkc, Cux2, Kpnb1, Ppm1a, Cox17,
Slc25a11, Il2rb, Tigit, Coq8b, Inf2, Bgn, Chp2, Efcab14, Ifi30, Sh3bgrl3, Sash1, Tie1, Cacna1f, Otulinl, Fads2, Samd9l, Nipal3, Man2a1, Ammecr1l, Scamp2, Akap12, Klf6, Ppp1r42, Lrba, Mtch1, Psap,
Ptdss1, Fbxw8, Col12a1, St3gal5, Mtln, Rap2b, Slc26a6, Ptgfrn, Pecam1, Adipor1, Gng11, Dnlz, Rab3il1, Tubb1, Nos1ap, Fyn, Sspn, Xaf1, Sgce, Cyria, Lima1, Ntpcr, Igf2bp1, Ccdc85b, Osbpl1a,
Abhd2, Anln, Iqgap2, Clec1a, Sqle, Asb3, Ccl5, Psmb10, Pamr1, Ctsd, Kcnj10, Arap2, Cd248, Gzf1, Cbr1, Slc13a2, Sacs, Hgf, Cxcr4, Podn, Bcl2l2, Slc3a2, Cd93, Fbn1, Ccdc194,
Arpc1b, Trak2, Pcdh12, Gypc, Sidt2, Dusp3, Tlcd4, Jak1, Map2k1, Aco2, Osmr, Abcc3, Lrp11, Psmc3, Cyth4, Smarca2, Tmem129, Tor4a, Emp3, Pmaip1, Ccnd1, Plod1, Anxa5, Tut4, Oprk1,
Cd300lg, Mvb12a, Efnb2, Cd48, Map4k4, Mxd3, Rhob, KIF4A, Calm3, Slc31a2, Rbp1, Nsfl1c, Snx10, Pygb, Per3, Sdc3, Tlr8, Tmem106b, Pilra, Sat2, Ly6e, C1qc, Anapc13, Angptl2, Cdkn2c,
Pcdha6, Svbp, C1qb, Naa35, Rigi, Gas2l3, Serinc5, Lamp5, Mrpl48, Slc22a5, Pter, Tmem185a, Rarb, Klhl25, Suco, Serpina6, Lrrc24, Shisa5, Fmo5, Fcer1g, Cnot12, Wbp1l, Cpeb3, Mpv17l, Serinc3,
F7, Dock1, Ern1, Nrg4, Chd1l, Cd8a, Riok2, Mcam, EIF2S3, Abcc4, Ncald, Vnn1, Rcan1, Il16, Sh3bp2, Add3, Bmp5, Nbdy, Cdx4, Itgal, Frmd4a, Rtn3, Pepd, Scfd2, Ipo5,
Flrt2, Adarb1, Qki, Acad11, Dusp16, Gpd1l, Il33, Sod3, Tbk1, Cpne3, Selplg, Col6a2, Jun, Rpgrip1l, Jarid2, Sh2d4a, Arhgap11a, Arhgef26, Tbrg1, Fmo1, Shroom1, Ptpn9, Tbc1d19, Uhmk1, Calcrl,
Ndufb7, Rnf170, Clec4g, Adra1d, Adgrf5, Psat1, Snx9, Ikbke, Golim4, Zfp106, Nucb1, Adss1, Pld3, Akt3, Ubl7, Gltp, Plac8, Tnfsf12, Cyb561d1, Fads1, Wee1, Kdm5c, Atrn, Ptafr, Abi3,
Abtb2, Mfsd12, Mpc2, Ccser2, Tnfsf10, Galnt18, Tgfb1, Vps37b, Flt4, Slc22a4, Atp6v1a, Slc4a1, Tifab, Gga2, Fbxw9, Atad2, Tagln2, Msrb1, Cdk1, Ptgr3, Ucp2, Ift57, Gnai2, Mmp24, Myo9a,
Snx8, Kdr, Ppfibp1, Aifm2, Ddit4, Tlr5, Exoc2, Fam110c, Sparc, St6galnac3, Col16a1, Syt14, Hlx, Mad1l1, Ppic, Ap2s1, Vav3, Ncstn, Idh2, Cyfip2, Slc35a2, Cenpb, Tnfrsf19, Mrps21, Tmem184b,
Isg15, Tm9sf4, Nrros, Man2b2, Gpcpd1, Ndufa7, Ints3, Bche, Lamtor1, Lmna, Slc16a5, Gadd45b, Colec11, Sft2d2, Kif16b, Efhd2, Nqo2, Ubtd2, Matn2, Acad9, Rhbdf2, Iqgap1, Maob, Pef1, Larp1b,
Rgl1, Ldlr, Marchf6, Slc39a3, Atp6v0a1, Rtn4rl2, Gtpbp3, Mpc1, Elovl2, Sh3bp5, Tm6sf2, Kank2, Reep1, Bin3, Dennd4c, Mrc1, Erc2, Pik3cb, Acer2, Gne, Rps6ka4, Cmtm3, Lsm10, Npc1, Cttnbp2nl,
Pde3a, Usp2, Pnpla3, Stam, Mrpl28, Maco1, Ksr2, P2ry13, Sulf2, Lsm6, Ptprcap, Ybx3, Ccnb1, Pdha1, Itgbl1, Dll4, Pdp2, Treh, Asah2, Heatr5b, Bphl, Sema6d, Itprip, Il18bp, Atox1,
Wdr73, Nckap1l, Unc93b1, Parvg, Il10rb, Arpc3, Crim1, Fabp4, Parp1, Btg2, Cd151, Prom1, Diaph1, Dglucy, Klhl1, Rcn3, Rnf145, Tcaf1, Dnase1l3, Slc7a8, Ablim1, Tpx2, Ckap2, Zc3hav1, Cdk5rap1,
Scn8a, Maff, Rdx, Smpd3, Nid1, Havcr2, Nkg7, Picalm, Naglu, Cd83, Pla2g15, Fam171a1, Dtx1, Pvrig, Cers2, Ecscr, Rab1b, Map3k13, Mmrn2, Copz2, Echdc1, Nmt2, Slc35f6, Cemip2, Sqor,
Ctsc, Pomt1, Lss, Nudt19, Emcn, Enc1, Cds2, Lamb1, Ptgs2, Tmem176a, Exosc7, Ppt1, Rac2, Dhcr24, Sema3d, Hpgds, Zfp503, Ky, Dsg2, App, Fut8, St6gal1, Myh9, Syt1, Susd2,
Itga9, Myof, Rbl1, Tmem9b, Atp6v0a2, Cpped1, Phlda3, Grn, Shroom4, Ackr5, Slc18a1, Esam, Hunk, Nfkbie, Leprot, Eci1, Pttg1ip, Hpd, Selenow, Nedd4, Slc16a12, Tnni2, Spry1, Pola1, Abhd12,
Afap1l1, Tor1b, Lamtor4, A1bg, Ubxn6, Tomm7, Usp22, Ppp2r1a, Eeig2, Kif18b, Pld4, Sidt1, Abcg1, Relb, Cybb, Lrrc14b, Nnt, Zfand2b, Man1c1, Cdk18, Rab8b, Slc20a1, Akt1, Cyp39a1, Cobl,
Ptp4a1, Robo1, Armcx2, Gzma, Inmt, Pheta1, Cd55, Ankfy1, Tapbpl, Rapgef2, Clec1b, Csnk1e, Ttc38, Tnfrsf8, Ascc1, Slc23a2, Cxcl16, Bank1, Man1a, Polk, Afg2b, Dtx3l, Tollip, Tnip1, Tef,
Acvrl1, Agtpbp1, Crtap, Stim2, Cetn3, Add2, Septin9, Dyrk1b, Rrm1, Or51f1, Arel1, Fam110a, Atg7, Adgrg2, Papln, Stim1, Flnb, Cd300a, Dennd5b, Adamtsl1, Glipr1, Marchf1, Neo1, Papss2, ZNF205,
Pitpnc1, Ifnar2, Sar1b, Rcn2, Tmem123, Chsy1, Serf2, Cdh5, Nfkbib, Clec4f, Gprasp3, Adam17, Amot, Rundc3b, Plau, Ntn4, Rptor, Gpx7, Pla2g6, Mdh2, St6galnac2, Pals1, Evc, Smap2, Galnt10,
Snx7, Atp2a3, Igsf6, Morc4, Mctp2, Actg1, Atp2b1, Galnt2, Zfp638, Slc2a1, C2cd2l, Racgap1, Armh3, Agl, Chpf, Crebzf, Dcbld1, Col4a1, Rtn4, Cxcl9, Exoc7, Specc1, Rgs19, Ripk2, Gstt1,
Gas1, Pdzd2, Cfp, Armcx1, Aph1b, Bbox1, Myh7b, Pcdhgc3, Txnip, Cacna1g, Fig4, Amz1, Atg10, Mr1, Elmod2, Nadk, Ggt1, Aspm, Epor, Snx6, Fpr1, Art3, Npc2, Hadh, Hpse,
Colec10, Cacul1, Heph, Antxr1, Aspa, Msn, Epas1, Macroh2a2, Casp2, Cyba, Fzd4, Qpctl, Axl, Ndrg1, Adamts1, Arhgap31, Selenoh, Dnajc10, Cd5l, Nr6a1, Nipa1, Mpp1, Gna14, Cavin2, Ets2,
Prelid2, Csrp3, Rgs16, Lsp1, Csf3r, Fdx1, Prlr, Fam107b, Zmat5, Caskin2, Smarca4, Lrrc25, Clasp1, Hmgcl, Psmd3, Abcd2, Adgrl4, Rab29, Ccl2, Prg4, Fhl1, Fbln2, Tpr, Sipa1l2, Grin2d,
Tgm2, Jup, Pold4, Dysf, Filip1l, Esyt1, Tjp1, Chst7, C3ar1, Mb21d2, Myl12b, Rapgef1, Ugp2, Tns2, Tmed3, Fbxo46, Wls, Rftn1, Apaf1, Cdca2, Tasl, Surf6, Arhgap21, Mest, Cebpd,
Wwtr1, Usp30, Lrr1, Prkar2b, Nt5e, Kctd9, Lgmn, Tek, Epm2a, Prdm14, Sytl5, Capn2, Zdhhc15, Ralb, Spring1, Fndc10, Gpt, Gadd45a, Ly9, Uaca, Slc16a7, Sgpp2, Ccn4, Cenpe, Cotl1,
Chmp2b, Ier5, Lipa

Down-regulated or lower (700):
Celf1, Styk1, Grin3b, Gpld1, Dcx, Nelfa, Cbs, Gprasp1, Mst1r, Fignl2, Zfp346, Pdcd7, Cxxc1, Hmgn3, Gnal, Lrrfip1, Zfp329, Pde7b, Mitf, Pnpla1, Sntg1, Fbxo11, Hspb1, Ftsj3, Cacna1d,
Ypel3, Asic5, Slc12a5, Wwox, Wnk4, Mdn1, Sycp2l, Rdh13, Dus4l, Tedc2, Chdh, Wdr97, ZNF23, Mthfd2l, Parp6, Clock, Enpp6, Dmxl2, Slc45a3, Abi2, Mtnr1a, Zfp740, Pde5a, G6pc1, Chd7,
Utp14a, Kifc3, Abcb10, Tubgcp3, Slc35f1, Smc5, Cyp2u1, Fmn2, Palld, Srsf1, Sdr9c7, U2af1, Scnn1a, Cyp7b1, Zcwpw1, Scara5, Hc, Leo1, Iho1, Dot1l, Csk, Cdpf1, Brsk2, Timm9, Phka1,
Slc17a3, Whr1, Zranb1, Notum, Pglyrp2, Arsg, Ncor2, Manba, Nox4, Plcxd3, Tspyl4, Klhdc7b, Mpp4, Slc25a23, Tab2, Nav3, Tut7, Pcsk2, Mmp21, Nsun7, H6pd, Isg20l2, Cfap96, Zfp473, Gatad2b,
Arhgef19, Kcnt2, Rnase4, Ntng1, Bmal1, Cars1, Tcf7l2, Nat10, Gtpbp4, Pkd2l2, Rusc2, Retsat, Ca14, Ihh, Ccar1, Sowahb, Pkhd1l1, SIAH1, Coro2b, Fam149a, Zfp639, Med24, Frrs1, Atp11a, Kctd15,
Gabra2, Irf6, Map7, Fam221a, Syt11, Il23a, Luc7l3, Clic3, Cry1, Gprc5d, Sox13, Efcab8, Prss53, Klhl31, Kcnb2, Mtm1, Sgcg, Ripor1, Peli2, Mtrfr, Vstm5, Sall2, Rnf111, Osbpl3, Zfp598,
Ca1, Epha5, Ldah, Pcgf2, Extl1, Klhl12, Rb1, Ovgp1, Gck, Klhl8, Dna2, Mthfr, Zfat, Txk, Wdr4, Cgn, Ccdc154, Serpina12, Rbp7, Ddi2, Nhej1, Psma4, Rtp3, Nf1, Rbpms,
Samd7, Prelid3a, Steap3, Uri1, Six1, Pnpla7, Mymx, Cpne9, Gpx6, Shank2, Hsd3b7, Dnajc12, Abcg2, Gtf2ird1, Zfp827, Gpr162, Nars2, Pi16, Cyb5r2, Itga10, Axin2, Mier3, Rimbp2, Ftcd, Prokr2,
Clcn6, Susd4, Slc25a22, Pou2f3, Insyn2a, Ttbk2, Senp2, Zfp410, Klhdc7a, L3mbtl3, Itsn1, Avpr1a, Clic5, Yeats2, Kyat1, Castor2, Mllt10, Myo1e, Fermt2, Mycn, Rbm3, Rnf215, Kcp, Npas2, Tut1,
Clvs1, Sppl2b, Tymp, Serinc2, Nsmf, Donson, Selp, Gdf9, Map3k21, Krt7, Gpr146, Fgf11, Pcyt2, Etnppl, Lmo4, Zbtb5, Mapk1ip1l, Ncoa5, Sack1f, Syne1, Aspscr1, Zfp618, Stk11, Pxmp4, Whrn,
Lama5, Mief2, Gpr137, Enpp2, Nrf1, Ppp2r5d, Paxx, Ddx42, Hnf1b, Rassf3, Pnrc1, Dppa3, Pbx2, Cspg5, Acvr2b, Slc39a2, Csad, Dnai1, Bend7, Spx, Prkd3, Srpk2, Wdr33, Map3k7, Hsd17b6,
Mss51, Eif4g3, Pnldc1, Epb41l1, Epb41l4b, Kcnj1, Pdzd7, Rab11fip4, Pou6f1, Sdk1, Pnkd, Hars2, Lct, Pim1, Smarcd1, Slc30a10, Camta2, Itih3, Fgf9, Xrra1, Map3k12, Npr2, Arhgef10l, Inhbe, Vegfd,
Grk3, Nhsl1, Neb, Dpy19l1, Nlrp12, Tshz2, Ehmt1, Dab1, Xylb, Chrnb3, Ilf2, Ptpn22, Nuak2, Hdac4, Slc49a4, Prodh2, Rskr, Capn11, Cldn1, Tfr2, Ccn6, Wnk3, Chd4, Megf11, Trmt10a,
Sucnr1, Rgl3, Ndrg3, Inka2, Rd3, Rcc2, Slc11a2, Lnx2, Ugt3a1, Rasa2, Slco1c1, Slc26a4, Arap1, Shh, Cbx4, Pdzd9, Tcf7l1, Shisa7, Plppr4, Slc17a2, Agpat2, Mast1, Cluh, Cars2, Paqr7,
Fnbp4, Nudt7, Cela1, Fgfr4, Pax6, Slc15a5, Gtse1, Hoxb1, Crtc3, Acsf2, Muc6, Stat5b, Eeig1, Slc66a1, C6, Wfikkn1, Ttc39c, Phlda2, Ces4a, Hipk4, Setd1a, Lrrc10b, Prex1, Ptprr, Il1r1,
Zfp692, Msi2, Cryl1, Cyp27b1, Srsf11, Tada2a, Chrd, Nkain3, Atp8b1, Cfap100, Abca4, Col27a1, Srd5a1, Ttll3, Slc66a2, Fndc4, Tbce, Plekha1, Tlk2, Tmie, Msh3, Adh4, Gjb5, Asic1, Slc6a16,
Cux1, Rundc3a, Capn8, Ntn3, Kdm6b, Cops7b, Larp4b, Enkd1, Cxxc5, Lrrc3, Tspan33, Slc22a7, Ckm, Drgx, Ager, Cfap77, Mapk15, Foxp1, Eml5, Syt3, Lad1, Psmb11, Cdk9, Lrrn4, Eps8l2,
Slc35d1, Cdk5r1, Hes6, Fam222a, ZNF236, Uimc1, Amigo1, Simc1, Hypk, Col13a1, Hnrnph1, Hoxd11, Rsad1, Zfhx3, Scaf1, Enho, Lgals8, Ang, Msh4, Adora1, Dnhd1, Mcm10, Ccdc107, Myef2, Znrf1,
Slc12a7, Znrf3, Lrg1, Fanca, Ddx51, Zfp523, Ccdc63, Ocel1, Morn4, Mtif2, Qtrt2, Uros, Gse1, Csrnp2, Afdn, Nrxn3, G0s2, Rnf225, Ccdc39, Ptprs, Fbrs, Ms4a12, Dtx2, Usp33, Dnmt3b,
Plin4, Trip4, Smad3, Mtf2, Acp6, Dlc1, Lrfn5, Ttc6, Syngr1, Prdm15, Itih1, Slc30a2, Adgrv1, Mylk4, Srms, Ccdc6, Prkci, Tnk2, Chka, Noxa1, Spaar, C8b, Xiap, Banp, Rabggtb,
Wdr91, Fyttd1, Sltm, Alpk3, Paxbp1, Dhrs11, Helz, Ilkap, Rtn4rl1, Pfkm, Cep83, Pou5f2, Lrrtm4, Fbxo22, Acsl6, Nop56, Tsc22d1, Inpp4a, Mif4gd, Tmcc1, Hspb6, Becn1, Wt1, Cep44, Sorbs2,
Adam2, Mfsd2b, Il1rap, Arfip2, Ankrd6, Caln1, Ccdc30, Mettl6, KIAA0825, Aars2, Rbms1, Trim2, Hnrnpa3, Usp3, Star, Trpm1, Mustn1, C1ql4, Nedd4l, Arrdc2, Stx1b, Pon1, Cpt1b, Pgr, Rpusd3,
Ltk, Mlst8, ZNF623, Nr1i3, Dpp9, C8a, Dzank1, Cacna2d3, Nup155, Pde4a, Glis2, Gcgr, Tmem150a, Aoc2, Micall1, Snx29, Dnajc22, Irak1bp1, Lonrf3, Gigyf2, Fam131c, Pdilt, Mn1, Nfasc, Tlcd5,
Ppm1m, Pllp, Tesc, Hdhd5, Pip5k1b, Sco2, Zfp367, Micu3, Spata3, Ccdc125, Fdxr, Strip1, Vwa8, Myo1b, Cspp1, Eml3, Osgin1, Aifm3, Plcg1, Bmp1, B3galnt2, Irf5, Myh10, Exosc2, Sall4,
Kctd6, Nkapd1, Rmdn2, Mprip, Nim1k, Proca1, Ggps1, Tpgs2, Cdk6, Mief1, Fam135a, Sobp, Carmil1, Palm, Elk4, Samd15, Tmem250, Napg, Zbtb45, Tardbp, Nfix, Foxn3, Myo6, Gramd4, Cyp27a1,
Hectd2, Lamb3, Zfhx2, Scyl3, Ankrd10, Prpf4, Cpa6, Adcyap1, Aadac, Comt, Slc22a13, Apoc4, Ctnnbip1, Elovl3, Tmem19, Ppp1r3c, Mroh7, Slc30a3, Amacr, Srsf6, Elp6, Cinp, Lama3, Smpd4, Arsa,
Msantd2, Stard13, Odad3, Atp11c, Slc12a9, Gpr37, Lrrc7, Nasp, Zfp652, Ccnl2, Chst10, C2cd2, Bltp1, Pkdrej, Hip1r, Zfp488, Farp1, Plin5, Acsm4, Casd1, Dexi, Trmt9b, Elf5, Grik5, Ikbkg,
Fhip1a, Gclc, Akap1, Shank1, Nfil3, Slc35e3, Pln, Or4k5, Smim1, Brd3, Tars1, Col9a3, Ddc, Ccnyl1, Mindy3, Eno4, Lztr1, Gpatch11, Nbeal2, Hao1, Strbp, Tmem81, Mbtd1, Osbpl8, Nuggc
